# LJP006 MCF10A 24H-KIN001-043-10

Organism: Homo sapiens
Source: Enrichr library LINCS L1000 Chem Pert
Set type: genes differentially expressed after treatment with a drug or compound
Resource: https://clue.io/

Up-regulated or higher (104):
EIF4EBP1, DCXR, SLC3A2, WARS1, GLRX, SMCO4, GDF15, GCLC, PSAT1, DACH1, SLCO1B3, TRAC, FGB, CTH, ASNS, RHOBTB3, NEFL, CCL4, GAA, GARS1, SLC67A1, AKR1C1, SERPINA3, PLCB1, ASS1,
BASP1, PCSK1, DPT, MTHFD2, SYBU, ADGRG2, TARS1, PFN2, ADGRG1, RARRES1, SLC7A11, AKR1C2, C14orf132, GPNMB, CHAC1, NELL2, SYT1, PIR, PCK2, CLU, PRUNE2, CYP1B1, KRT23, TSC22D3, TDO2,
SEL1L3, AKR1B10, SDC2, RCN3, SLC12A2, LGALS4, HMGCS2, GSTT1, PIK3C2B, EGR2, SSR4, MXRA5, IGKV1-5, TST, SHMT2, SLC7A1, COL14A1, PYCR1, IGFBP2, PTN, HSPA13, CBS, RCN1, ALDH3A1, XBP1,
SLC1A4, DNAJC12, NUPR1, XPOT, STC2, TOX3, SATB1, PHGDH, SEZ6L2, TSKU, SELENBP1, NUCB2, GPX2, CCNA1, CEMIP, SLC1A5, CFB, P4HTM, STT3A, MMP7, TMED2, SERPINI1, AGTR1, YARS1, MARS1,
OGT, G6PD, PCOLCE, ELOVL2

Down-regulated or lower (75):
ABAT ACTN4 ADM ADRB2 ALDH1A3 AMIGO2 ANXA3 AXL BMP2 CA2 CAV1 CAV2 CCN1 CCND2 CITED2 COL4A1 COL4A2 DUSP6 EIF5A ELK3 EMP1 ENC1 F2RL1 FHL1 FKBP1A
FN1 FSTL1 GPX3 HEY1 HMGA2 HOOK2 IGF1R IGF2BP2 IGFBP3 JUP KRT14 KRT5 KRT6A KRT6B LGALS2 LIMA1 MINK1 MSN MT1E MT1F MT1G MT1H MT1HL1 MT1X MT2A
MYC NRGN PFKP PLAC8 PLAU PTX3 RAB31 RFTN1 SERPINB2 SERPINB6 SERPINE1 SFRP1 SMAD3 SPARC SPRR1B STMN1 TACSTD2 TGFA TGFB1 TIMP3 TNFSF10 TNIP1 TNS3 VCL VEGFC
